JUND SIRNA PC3 HUMAN GSE53470 RNASEQ DOWN
Homo sapiens, ChEA3 benchmark signatures

Content: genes that go down after a single transcription factor is knocked out, knocked down or overexpressed (GEO study)

Genes (239):
AARS1, ABCC3, ACOT7, ACTN1, ADO, AHNAK, AJUBA, AKT1, ALDOA, ANXA1, ANXA11, ANXA2, ANXA5, AP3S1, APOBEC3C, APP, ARHGDIA, ATG12, ATP5F1B, BCL2L1, BCL9L, BTBD2, BTN3A3, BZW1, C5,
CALB1, CANT1, CAPN2, CAV1, CCDC86, CCND1, CD59, CDC42EP1, CDR2L, CENPB, CKAP4, CLDN4, CLIC1, CLIC4, CLTB, CLU, COMMD5, COTL1, CPT1A, CREB3L1, CSNK1A1, CYB5R3, DHCR24, DNAJC5, DSTN,
DVL1, EEF1A2, EFHD2, EHD4, EI24, EIF1, EIF2AK2, EIF3CL, EIF4G2, EIF5, EMP1, EPHA2, EPN1, EPRS1, ERGIC2, ESYT2, F2R, F2RL1, FERMT2, FKBP1A, FLNA, FLNB, FOSL1, FOXA1, FST,
FTH1, FUS, FZD4, GARS1, GDF15, GM2A, GPR153, GPRC5A, GSPT1, GUK1, H1-0, H2AX, HAS3, HMGB1, HNRNPA3, HNRNPF, HOOK1, HOXB13, HR, HSBP1, HSP90AB1, HSPA1B, HSPA9, HSPD1, HSPH1,
IDS, IFITM3, IGFBP4, IMPDH1, INF2, IPO5, ITGA3, ITPR3, JUND, JUP, KCNK1, KLF13, KPNB1, KRT18, KRT19, KRT75, KRT8, KRT81, KTN1, LDHA, LGALS3BP, LMNA, LMO4, LPIN2, LRATD2,
LRRC59, LSM12, MAL2, MED15, MLLT1, MOGAT1, MPRIP, MT-ND1, MTDH, MTHFD2, MYH9, MYO1D, MYOF, NAP1L1, NBPF1, NCOR2, NEFL, NES, NHERF2, NIBAN2, NOLC1, NPAS2, NPY1R, NTSR1, NUCLEOLIN,
NUDT4, OAS3, PABPC1, PAICS, PALM2AKAP2, PDCD6IP, PGK1, PGM5, PHACTR3, PI3, PLAT, PLBD2, PLCD3, PLEC, PMAIP1, PNMA1, PNPLA2, POLR1G, PPARD, PPP1R14B, PPP4R1, PRELID1, PRRC2A, PRSS3, PSAT1,
PTP4A2, PTPN11, PTTG1IP, PYGB, QSOX1, RAD21, RALBP1, RAP2A, RAPGEF1, RASSF8, RHOF, RNF10, RPS6KA1, RPS6KA3, RTN3, SAPCD2, SEC14L1, SEPTIN9, SERPINB5, SH3BGRL3, SHISA3, SIDT1, SLC16A3, SLC1A5, SLC25A21,
SLC35E1, SLC4A11, SLC7A5, SLCO4A1, SPAG9, SPATS2L, SPDEF, SQSTM1, SRF, SRP14, SSRP1, STARD7, STC2, TACC1, TM4SF1, TMED2, TMEM123, TMX4, TPD52, TPD52L2, TPM4, TRAFD1, TRIB3, TRIM8, TSPAN3,
TTC3, TUBA4A, TWF1, TXNRD1, UBC, UBE2O, UBE2QL1, UQCRC2, VDAC2, VIM, XPOT, YWHAG, ZCCHC24, ZYX
